Gene set: fluvoxamine-2913
Species: Homo sapiens
Database: Harmonizome dataset CMAP Signatures of Differentially Expressed Genes for Small Molecules
Set type: small molecule perturbation
Association: gene-small molecule associations by differential expression of gene following small molecule perturbation
Measurement: gene expression by microarray

Increased expression (98):
- ABCC6 (ATP binding cassette subfamily C member 6)
- ADA2 (adenosine deaminase 2)
- ADTRP (androgen dependent TFPI regulating protein)
- AFDN (afadin, adherens junction formation factor)
- ANO2 (anoctamin 2)
- AP3S2 (adaptor related protein complex 3 subunit sigma 2)
- ARHGAP44 (Rho GTPase activating protein 44)
- ASIC4 (acid sensing ion channel subunit family member 4)
- ATP2B4 (ATPase plasma membrane Ca2+ transporting 4)
- ATP6V0A2 (ATPase H+ transporting V0 subunit a2)
- BCL2L10 (BCL2 like 10)
- BLZF1 (basic leucine zipper nuclear factor 1)
- C5AR2 (complement C5a receptor 2)
- CC2D1A (coiled-coil and C2 domain containing 1A)
- CD59 (CD59 molecule (CD59 blood group))
- CEP41 (centrosomal protein 41)
- CHI3L2 (chitinase 3 like 2)
- CLGN (calmegin)
- CNOT4 (CCR4-NOT transcription complex subunit 4)
- COL8A2 (collagen type VIII alpha 2 chain)
- COX6A2 (cytochrome c oxidase subunit 6A2)
- CRAT (carnitine O-acetyltransferase)
- CREBBP (CREB binding lysine acetyltransferase)
- CRISPLD2 (cysteine rich secretory protein LCCL domain containing 2)
- CXCR3 (C-X-C motif chemokine receptor 3)
- DMWD (DM1 locus, WD repeat containing)
- DRD2 (dopamine receptor D2)
- EMILIN2 (elastin microfibril interfacer 2)
- ETV7 (ETS variant transcription factor 7)
- EXO5 (exonuclease 5)
- F2R (coagulation factor II thrombin receptor)
- FAM3A (FAM3 metabolism regulating signaling molecule A)
- FAM86C1P (family with sequence similarity 86 member C1, pseudogene)
- FOSL2 (FOS like 2, AP-1 transcription factor subunit)
- FSTL1 (follistatin like 1)
- GALNT14 (polypeptide N-acetylgalactosaminyltransferase 14)
- GRIK5 (glutamate ionotropic receptor kainate type subunit 5)
- IFNW1 (interferon omega 1)
- IGLL3P (immunoglobulin lambda like polypeptide 3, pseudogene)
- IL5 (interleukin 5)
- INA (internexin neuronal intermediate filament protein alpha)
- ITPK1 (inositol-tetrakisphosphate 1-kinase)
- JAK3 (Janus kinase 3)
- JUND (JunD proto-oncogene, AP-1 transcription factor subunit)
- KCNMB4 (potassium calcium-activated channel subfamily M regulatory beta subunit 4)
- KHSRP (KH-type splicing regulatory protein)
- KIR2DL1 (killer cell immunoglobulin like receptor, two Ig domains and long cytoplasmic tail 1)
- KLF5 (KLF transcription factor 5)
- LAMC2 (laminin subunit gamma 2)
- LILRB3 (leukocyte immunoglobulin like receptor B3)
- LMNA (lamin A/C)
- MAPT (microtubule associated protein tau)
- MASP2 (MBL associated serine protease 2)
- MLXIP (MLX interacting protein)
- MTOR (mechanistic target of rapamycin kinase)
- MYL10 (myosin light chain 10)
- NOS1 (nitric oxide synthase 1)
- NPFFR1 (neuropeptide FF receptor 1)
- NUP88 (nucleoporin 88)
- NXPH3 (neurexophilin 3)
- OPTN (optineurin)
- OTUB1 (OTU deubiquitinase, ubiquitin aldehyde binding 1)
- PAPSS2 (3'-phosphoadenosine 5'-phosphosulfate synthase 2)
- PCDHGA8 (protocadherin gamma subfamily A, 8)
- PDE2A (phosphodiesterase 2A)
- PEG10 (paternally expressed 10)
- PEX3 (peroxisomal biogenesis factor 3)
- PIAS2 (protein inhibitor of activated STAT 2)
- PKD1L1-AS1 (PKD1L1 antisense RNA 1)
- PLA2G2A (phospholipase A2 group IIA)
- PLAAT2 (phospholipase A and acyltransferase 2)
- POU5F1P4 (POU class 5 homeobox 1 pseudogene 4)
- POU6F1 (POU class 6 homeobox 1)
- PRO2964
- QTMAN (queuosine-tRNA mannosyltransferase)
- RAB6A (RAB6A, member RAS oncogene family)
- SAMD4A (sterile alpha motif domain containing 4A)
- SDHB (succinate dehydrogenase complex iron sulfur subunit B)
- SEC61A2 (SEC61 translocon subunit alpha 2)
- SFI1 (SFI1 centrin binding protein)
- SFTPC (surfactant protein C)
- SIGLEC7 (sialic acid binding Ig like lectin 7)
- SLC6A13 (solute carrier family 6 member 13)
- SORBS3 (sorbin and SH3 domain containing 3)
- SRCAP (Snf2 related CREBBP activator protein)
- SSX1 (SSX family member 1)
- ST7L (suppression of tumorigenicity 7 like)
- SYNE2 (spectrin repeat containing nuclear envelope protein 2)
- TBX5 (T-box transcription factor 5)
- TESMIN (testis expressed metallothionein like protein)
- THAP3 (THAP domain containing 3)
- TNFRSF8 (TNF receptor superfamily member 8)
- TYMP (thymidine phosphorylase)
- UBTF (upstream binding transcription factor)
- VPS13A (vacuolar protein sorting 13 homolog A)
- WDTC1 (WD and tetratricopeptide repeats 1)
- ZNF177 (zinc finger protein 177)
- ZNF862 (zinc finger protein 862)

Decreased expression (99):
- BRAF (B-Raf proto-oncogene, serine/threonine kinase)
- NEIL3 (nei like DNA glycosylase 3)
- ATP6V0E2 (ATPase H+ transporting V0 subunit e2)
- ZNF493 (zinc finger protein 493)
- SUPT5H (SPT5 homolog, DSIF elongation factor subunit)
- KIF24 (kinesin family member 24)
- SEC31B (SEC31 homolog B, COPII component)
- NHERF1 (NHERF family PDZ scaffold protein 1)
- MAP3K20 (mitogen-activated protein kinase kinase kinase 20)
- DOLK (dolichol kinase)
- DGKZ (diacylglycerol kinase zeta)
- FAM86B1 (family with sequence similarity 86 member B1 (gene/pseudogene))
- INF2 (inverted formin 2)
- BATF (basic leucine zipper ATF-like transcription factor)
- SERGEF (secretion regulating guanine nucleotide exchange factor)
- ARHGAP12 (Rho GTPase activating protein 12)
- RHOH (ras homolog family member H)
- GRAMD1B (GRAM domain containing 1B)
- TMEM254 (transmembrane protein 254)
- CHM (CHM Rab escort protein)
- PIP5K1C (phosphatidylinositol-4-phosphate 5-kinase type 1 gamma)
- APOBR (apolipoprotein B receptor)
- MKLN1 (muskelin 1)
- METTL16 (methyltransferase 16, RNA N6-adenosine)
- CYP2R1 (cytochrome P450 family 2 subfamily R member 1)
- PARPBP (PARP1 binding protein)
- TRABD (TraB domain containing)
- MAP4K2 (mitogen-activated protein kinase kinase kinase kinase 2)
- TGM5 (transglutaminase 5)
- CBX4 (chromobox 4)
- SKI (SKI proto-oncogene)
- SEMA3G (semaphorin 3G)
- ZBED1 (zinc finger BED-type containing 1)
- ZMAT3 (zinc finger matrin-type 3)
- CRIP1 (cysteine rich protein 1)
- ZNF225 (zinc finger protein 225)
- RPA4 (replication protein A4)
- BSCL2 (BSCL2 lipid droplet biogenesis associated, seipin)
- PARP16 (poly(ADP-ribose) polymerase family member 16)
- PTH2R (parathyroid hormone 2 receptor)
- SPAG4 (sperm associated antigen 4)
- URM1 (ubiquitin related modifier 1)
- GK3 (glycerol kinase 3)
- MED15 (mediator complex subunit 15)
- ZNF12 (zinc finger protein 12)
- N4BP2L2-IT2 (N4BPL2 intronic transcript 2)
- MXD3 (MAX dimerization protein 3)
- NUBPL (NUBP iron-sulfur cluster assembly factor, mitochondrial)
- SLC12A9 (solute carrier family 12 member 9)
- UPP1 (uridine phosphorylase 1)
- NDUFAF7 (NADH:ubiquinone oxidoreductase complex assembly factor 7)
- EEF2KMT (eukaryotic elongation factor 2 lysine methyltransferase)
- HIRA (histone cell cycle regulator)
- ECSIT (ECSIT signaling integrator)
- BBS7 (Bardet-Biedl syndrome 7)
- SARS2 (seryl-tRNA synthetase 2, mitochondrial)
- RBM41 (RNA binding motif protein 41)
- PBLD (phenazine biosynthesis like protein domain containing)
- GJA1 (gap junction protein alpha 1)
- SLFN12 (schlafen family member 12)
- SPRYD7 (SPRY domain containing 7)
- SLC15A3 (solute carrier family 15 member 3)
- MTERF4 (mitochondrial transcription termination factor 4)
- FBRS (fibrosin)
- CYP20A1 (cytochrome P450 family 20 subfamily A member 1)
- TIMM10B (translocase of inner mitochondrial membrane 10B)
- LRRC37A2 (leucine rich repeat containing 37 member A2)
- DNAAF2 (dynein axonemal assembly factor 2)
- LRCH1 (leucine rich repeats and calponin homology domain containing 1)
- LTB4R (leukotriene B4 receptor)
- SMA4
- SNHG20 (small nucleolar RNA host gene 20)
- CCNT1 (cyclin T1)
- GRINA (glutamate ionotropic receptor NMDA type subunit associated protein 1)
- TIMM17B (translocase of inner mitochondrial membrane 17B)
- CRIM1 (cysteine rich transmembrane BMP regulator 1)
- H2BC4 (H2B clustered histone 4)
- SLITRK5 (SLIT and NTRK like family member 5)
- MATK (megakaryocyte-associated tyrosine kinase)
- RELB (RELB proto-oncogene, NF-kB subunit)
- TRDMT1 (tRNA aspartic acid methyltransferase 1)
- ECM1 (extracellular matrix protein 1)
- ASGR2 (asialoglycoprotein receptor 2)
- CD300C (CD300c molecule)
- DCAF17 (DDB1 and CUL4 associated factor 17)
- MLYCD (malonyl-CoA decarboxylase)
- THAP10 (THAP domain containing 10)
- RIGI (RNA sensor RIG-I)
- ARAP3 (ArfGAP with RhoGAP domain, ankyrin repeat and PH domain 3)
- MRGBP (MRG domain binding protein)
- TMEM134 (transmembrane protein 134)
- CPSF7 (cleavage and polyadenylation specific factor 7)
- MANSC1 (MANSC domain containing 1)
- NME6 (NME/NM23 nucleoside diphosphate kinase 6)
- SHPK (sedoheptulokinase)
- KCNMB3 (potassium calcium-activated channel subfamily M regulatory beta subunit 3)
- TRPV2 (transient receptor potential cation channel subfamily V member 2)
- TLN1 (talin 1)
- ACTR8 (actin related protein 8)
